Gene set: EEF2K
Species: Homo sapiens
Database: Harmonizome dataset CM4AI KOLF21J CRISPRi Gene Perturbation Atlas
Description: eukaryotic elongation factor 2 kinase. This gene encodes a highly conserved protein kinase in the calmodulin-mediated signaling pathway that links activation of cell surface receptors to cell division. This kinase is involved in the regulation of protein synthesis. It phosphorylates eukaryotic elongation factor 2 (EEF2) and thus inhibits the EEF2 function. The activity of this kinase is increased in many cancers and may be a valid target for anti-cancer treatment. [provided by RefSeq, Jul 2008] (NCBI Entrez Gene Database, 29904)
Set type: gene perturbation
Association: gene-gene perturbation associations by differential expression of gene A following perturbation of gene B
Measurement: gene expression by RNA-seq

Increased expression (203):
HBA2, PDYN, GLYAT, RRAD, C8orf48, DSG4, TYRP1, SCNN1G, TLX2, TSGA13, PPBP, ANKRD22, HRH4, SLFN11, HTR6, USP26, COLEC10, SLC26A9, IGFL2, CD14, PBOV1, GFI1, CAPS, SERTM1, SPAG8,
SLC10A6, STAP1, KRTAP5-7, PRG2, CLEC2A, PRDM16, RHO, MISP, ANKRD34A, LCN10, CELA1, CLEC5A, C16orf86, MEIKIN, CX3CR1, LSM1, FOXG1, DDX49, SPMIP7, KRT80, SPRR2F, TREX2, TSPAN8, OR52E5, C15orf62,
KL, PLEK2, DNAAF1, AVPR1A, TOMT, PRR20G, FAM240C, LRRC8C-DT, GNG5B, GREP1, PEAK3, CFAP276, NFILZ, ARMC12, STARD6, SCRT2, CD79A, C3orf80, THPO, SOAT2, VIT, PCDHB10, RAB44, IL6, TFEC,
APOBEC4, SAMD11, PLB1, TACR2, CDKN2A, CCR8, EXOC3L1, GJD2, KLRF2, OR2A1, RRH, RGS13, MRLN, APLNR, SOWAHA, KCNK4, PRSS38, C2CD4B, PCDHGB1, GP1BB, CABP5, GPR62, UBXN10, SMIM22, TMPPE,
EDN3, OPRK1, SIGLEC16, CER1, PSKH2, SLC22A24, F2RL2, PLA1A, LACRT, KIAA1210, ANTXRL, IL21R, LCN1, CTXN2, ADAMDEC1, DMRT2, GP2, P2RX7, CCNI2, ABHD17A, CYP2C19, CHAT, SNTN, TMEM45B, CLCNKA,
WNT10B, CCNA1, C22orf31, DRC7, LYZL1, SLCO1C1, HEPN1, OR52N4, PPP1R3G, SERPINC1, PATE2, CEACAM21, CSF1R, DEFB135, CAPSL, SERPINB5, LPAR5, ACKR1, PLGLB1, AMER2, SPRN, XRCC5, S100A14, CFAP52, FAM178B,
PFDN1, KCTD5, RNF121, RPL27A, HNRNPA1, ASPH, GPSM2, HNRNPU, NECTIN3, DPF2, RPA4, EFCC1, MYOCOS, SRL, PADI3, KCNMB1, ZNF266, TACR1, PEAR1, PLEKHA5, ACBD5, TMEM209, SLC6A11, EIF4EBP3, SCN1A,
TSHZ3, PPP1R16B, RNF113A, RBM15, CREM, PIK3C2B, RNF32, KIFC2, FUS, OCEL1, INTS4, NANOS1, CARD19, KMT2C, ARG2, APBB2, MIER2, MRPS21, PDPR, MFSD11, ARHGAP35, FOSL1, QTMAN, HAUS6, PMEL,
KANK1, AZI2, KMT5C

Decreased expression (97):
KCNJ8, DISP1, NSG1, ADAM21, SHANK1, GRM2, LOC105378220, NPNT, PAQR5, RPH3A, FAM186A, NLRP3, NLRP1, POPDC2, IL17B, REP15, TMPRSS4, SLC2A2, ACP7, CCDC83, MIA, DLK2, GNRHR, SLC22A25, ZFP57,
FOLR1, C7orf78, P2RY8, PDF, DLX3, TRHR, SCNN1D, SMPD3, SHISA8, FGR, CSDC2, UBE2J2, RGPD1, TXK, ORC3, FLT1, TRIM65, APOO, ZNF723, CBR3, PDE6G, DNAI1, TLN1, GDAP1L1, LRFN3,
C4orf36, GSPT1, ZNF419, CNBD1, FAXC, HLA-DMB, RBM5, CUBN, GABPB2, MAP2, ADO, SNRK, CHMP4B, CNGA1, AHCYL2, TFAP2E, ESRRB, FAM50B, DDX60L, HSPA4, MRPS30, WDR70, LRP10, CTNNA3, TBC1D20,
PGM3, AP4S1, CSMD2, TBC1D5, CELA2B, LIME1, C2, DDX59, NKAP, TECPR2, TRIM71, DSTYK, MPST, NGF, HMGN2, FAXDC2, PTPMT1, MED15, CACNA1A, ZNF157, TYMP, C6orf120
